Organism: Homo sapiens
Source: Harmonizome dataset Carcinogenome Chemical Perturbation Carcinogenicity Signatures
Set type: small molecule perturbation
Association: gene-small molecule perturbation associations by differential expression of gene following small molecule perturbation
Measurement: gene expression by L1000 assay

Increased expression (27):
- AMDHD2 (amidohydrolase domain containing 2)
- NUDT9 (nudix hydrolase 9)
- STIMATE (STIM activating enhancer)
- CYCS (cytochrome c, somatic)
- MYLK (myosin light chain kinase)
- CXCL2 (C-X-C motif chemokine ligand 2)
- CSK (C-terminal Src kinase)
- UBQLN2 (ubiquilin 2)
- GPATCH8 (G-patch domain containing 8)
- SLC35A3 (solute carrier family 35 member A3)
- HLA-DMA (major histocompatibility complex, class II, DM alpha)
- ADAM10 (ADAM metallopeptidase domain 10)
- MLLT11 (MLLT11 transcription factor 7 cofactor)
- RPP38 (ribonuclease P/MRP subunit p38)
- MAPKAPK5 (MAPK activated protein kinase 5)
- CHN1 (chimerin 1)
- GTF2A2 (general transcription factor IIA subunit 2)
- ZNF589 (zinc finger protein 589)
- NPDC1 (neural proliferation, differentiation and control 1)
- SMIM41 (small integral membrane protein 41)
- RPS6KA1 (ribosomal protein S6 kinase A1)
- CISD1 (CDGSH iron sulfur domain 1)
- H2BC12 (H2B clustered histone 12)
- SFTPB (surfactant protein B)
- PIK3C2A (phosphatidylinositol-4-phosphate 3-kinase catalytic subunit type 2 alpha)
- EDC3 (enhancer of mRNA decapping 3)
- RRAGA (Ras related GTP binding A)

Decreased expression (16):
- LDHD (lactate dehydrogenase D)
- PCNA (proliferating cell nuclear antigen)
- TUBB6 (tubulin beta 6 class V)
- IARS2 (isoleucyl-tRNA synthetase 2, mitochondrial)
- DDIT4 (DNA damage inducible transcript 4)
- MAP4K4 (mitogen-activated protein kinase kinase kinase kinase 4)
- CAB39 (calcium binding protein 39)
- CNDP2 (carnosine dipeptidase 2)
- TP53BP2 (tumor protein p53 binding protein 2)
- VDAC1 (voltage dependent anion channel 1)
- ATP6V0B (ATPase H+ transporting V0 subunit b)
- USP6NL (USP6 N-terminal like)
- TARBP1 (tRNA guanosine 2 -O-methyltransferase TARBP1)
- YME1L1 (YME1 like 1 ATPase)
- RFC2 (replication factor C subunit 2)
- HBG1 (hemoglobin subunit gamma 1)

Gene list: CRCGN010_HEPG2_24H:N24
5,7-dichloro-4-(4-fluorophenoxy)quinoline 0.67 um perturbation at 24 h in HEPG2 (Carcinogenome)
